Organism: Homo sapiens
Source: CM4AI KOLF21J CRISPRi Gene Perturbation Atlas, Harmonizome

Up-regulated genes (208):
TUBA3D, HRAS, ANKRD1, CSDC2, UBA7, CNPY4, OR51B5, PPY, VSX1, ABCA10, H2BC1, LRRTM1, CTRB1, ERAP2, GLYAT, LRRD1, STC2, IL19, IZUMO3, DPPA2, FNDC8, RBMXL3, GAD2, NXPE1, PRDM15,
FNDC9, ZNF443, CEACAM16, GATA3, IGFBP1, BTN1A1, LAMB4, SMCO3, CELF3, BAAT, RSPH10B2, RUNDC1, GAST, ST8SIA3, PCDHGB5, ATP12A, PPFIBP1, INSRR, CYP4A22, USP11, CHRNB3, OR56B2, SERPINA11, RNF185, PCDHB14,
TMOD4, HKDC1, SPATA31C2, CD79A, ADAM18, PAK1, TNS1, SDR16C5, METTL14, PTK6, RESP18, CHRDL2, CHM, RSPH4A, SPHK2, MDFIC2, MYO1H, BFSP2, ATP5F1E, NANOS2, TPPP3, TIPRL, BRD3, TMPRSS15, CLEC14A,
GPR85, FKBP1C, ASPDH, RABGEF1, CALML5, SHCBP1L, CALHM3, TOPAZ1, KIAA1755, ACOD1, DEFB124, KRT20, ZC2HC1B, SLC34A1, CSF1R, HMX3, CXCL2, ARHGAP36, LRRC61, ADH1B, SLC39A5, PITX3, ADAMTSL5, PCDHB12, DNAH3,
MCAM, IZUMO4, MFSD11, ZFP57, GJB2, NGB, SOX14, PDZD9, RHOXF2, PLCZ1, FYTTD1, MCHR1, ANP32E, LDHC, WNT2, SOSTDC1, CHRNB2, MXD4, HMBOX1, CDKN2A, ASAH2, TTR, GBP2, GP1BB, DNAJC5B,
CCL17, RAB6D, ABCA4, LY6H, TM7SF2, ST7, OPRL1, PGM5, RANBP6, PLPP4, CYP2E1, TFDP2, ZSCAN9, MTURN, IGFBP7, CCDC166, KRTAP12-1, ABCA8, ZNF99, HFM1, CSAG1, SNTN, UBL4A, ANTXRL, KLK12,
TLX3, TREM2, BNIP5, SIGLEC1, RBM8A, RNF183, UGT2B15, RBP2, XCR1, LRRC52, GALP, CRYGC, SCGB1D4, CD1C, ZC3H4, OR13A1, TYROBP, AVPR1A, PDC, FNDC1, LIMS3, AP1AR, HSF4, RNF224, EPPIN,
UTS2B, NT5DC4, NR0B1, JCHAIN, KCNK9, CHIT1, NPHS2, NEUROD2, SLC38A3, CLEC9A, DMRTC1B, MAB21L1, CH25H, CALM2, AXL, MPL, NPPB, GSDMA, LRRK2, DNMT3A, CCDC89, GPR33, HRCT1, CAMK2G, DMRTB1,
HPGDS, SIX1, ZC3H11B, PAX6, SRC, TMEM236, FOXD4, TRIM10

Silenced gene: DALRD3
